CPC002 VCAP 24H-fccp-10.0
Homo sapiens, Enrichr library LINCS L1000 Chem Pert

Set type: genes differentially expressed after treatment with a drug or compound
Resource: https://clue.io/

Up-regulated or higher (112):
AASS, ACTL8, ADCK2, ADH5, AKAP13, AKR1C2, ALDH3A2, ALG12, ANK1, APEH, APOB, APOE, ARHGAP33, ASMT, ATP2A3, ATP5PD, ATRX, BIRC3, BMP3, BNC2, BRD3OS, BTBD7, C2CD2L, C5, CBLL1,
CCHCR1, CCL25, CDC14A, CDHR1, CDK1, CDKN2D, CEP72, CGGBP1, CHD5, CHRNG, COCH, COL8A2, CPA2, CRBN, CTF1, CTNNAL1, CUL5, CYP2W1, DBH, DNAH9, DNAJC6, DNMT3L, DPF2, DSE, DTL,
DTNA, ELP3, EOLA1, EPN2, ERLIN1, EZH1, FBXO9, FERMT2, FERRY3, FOXC2, FOXO4, GAA, GNA11, GOLGA1, GPC4, GREM2, GTSE1, H2BC8, HAVCR1, HBB, HEMK1, HSD17B11, IDUA, IGHM, IL22RA1,
INHBE, INVS, ITGA1, ITGA10, JUN, LGALS4, LMX1B, LSM14A, MARS1, MEIS3P1, MELK, MNAT1, MTMR7, NAV2, NBR1, NCR3, NPR2, NRF1, NUDT21, OAT, PAF1, PATJ, PDE4DIP, PIGF, PKP3,
PRKAG2, PTGDR, PTK2B, PXMP2, RBM15B, RNF34, RRP8, STXBP2, TAOK2, TMEM97, TRIM13, VWA7

Down-regulated or lower (135):
TARBP1 ANKRA2 DDX5 IARS2 ARL1 PLEKHH3 PIP4K2B BAD DAXX GPATCH3 GUCY1A2 GATA3 CENPA OXCT1 ATXN1 FASTKD5 ANKRD36BP2 APOA1 ATM PSMB10 PSME1 APOC4 COL5A1 GPX7 LHCGR
EFCAB14 CDC16 SACK1E DHDDS HSPA13 FRAT1 CNOT4 ATP5MJ GUCA2B DLX4 P4HA2 INKA2 CDH18 DEGS1 GTF2A1 CCL22 CFLAR STAT5B SATB1 ELMO1 BCL6 APOE TEK CES3 C2CD2
ATP8B4 ATP9A DUSP3 GFI1B LAGE3 EVA1B FRAT2 ATP6V1D ASB1 GDF2 ACOT7 BABAM2 GPR25 ARMC8 ATP2A3 DNAJC9 FXYD3 ANKRD27 CD320 ALOX12 ARHGAP26 APAF1 PTPRC GTF3C2 ODR4
HROB ZC2HC1C TIMM17B CD47 ALOX12B ADGRE3 CYP2D6 EPS8L2 CYP2C9 MSH6 AMH TGFBR2 CLDN9 DBN1 ADAMTS7 KCNK7 ABHD2 FUBP1 MYL9 ARHGEF40 TOR1A ADRB2 IPO7 DNAJC15 GRK3
HNRNPL HMBS H2AZ2 HNRNPC BCAT1 TRAM2 ACTB FERMT2 PSME2 CALU COL6A1 CD84 PRKACA FOLH1 FGFR2 CCND3 ATP2C1 IKBKE ANKRD12 SNTB2 ARAP3 RECK AP4S1 EGFR LYRM1
UBE2L6 DCAKD ESRRA FBXW4P1 CD86 AEBP1 BTN3A1 EIF4EBP1 CDKL5 EED
